Organism: Homo sapiens
Source: Harmonizome dataset Carcinogenome Chemical Perturbation Carcinogenicity Signatures
Set type: small molecule perturbation
Association: gene-small molecule perturbation associations by differential expression of gene following small molecule perturbation
Measurement: gene expression by L1000 assay

Increased expression (130):
HERC6 GNAI1 MLLT11 IKBKE PLS1 ANO1 INPP4B ABCC5 LAGE3 PRAF2 MAP3K4 SLC75A1 DNAJB2 NMU TESK1 PMAIP1 CLPX CARMIL1 MEST WDR7 GPER1 UBE2A PLEKHJ1 GATA3 LSR
CORO1A CPSF4 SIRT3 DDX60 IDE HBEGF ZDHHC6 RRAGA ETS1 CEBPZ NOL3 ALDOC GARRE1 RANBP2 CASP3 SLC25A14 KCTD5 SNCAIP PLEKHS1 UPF3B FAT2 MAPKAPK5 PCBD1 SSBP2 VPS45
TLK2 CHAD HSPB7 DENND2B WDR19 TRAPPC3 TPD52L2 RIC8A SLN NISCH MCOLN1 CD151 SLC30A1 POLR1A CCDC86 ATP1B2 TBXA2R PON2 SERPINE1 CDK7 TOPORS EPS8L2 TSKU GSTA3 GRAMD2B
MRPL16 MKNK1 CFAP44 TSNAXIP1 CYCS CAND2 CA8 AGBL2 SMAD3 IQGAP1 OLFML2A SELENBP1 NELL2 MYF6 YWHAH DUSP14 LSM1 MED24 CRELD2 TAX1BP3 MORC3 NT5DC2 PLCB3 CSRP3 SERPINB4
CA12 DHX29 IFIT1 NEK11 CCL7 CACNB3 BCL7B FCER1A CDC42EP4 ANKRD10 SNAI1 IFT81 MSRA AMIGO2 HSPA12A RRS1 GDPD5 CWC25 IL18R1 SPEF1 UBE2M DRC9 FCGBP ZNF518A FBXO40
TSGA10 INPP5F GYS1 SCAF4 SLC35B1

Decreased expression (103):
ENOPH1 GOLT1B VAT1 HSD17B11 CCNB2 NGRN HMG20B ZW10 DNAJA3 TCFL5 USP6NL CD320 LSM6 UBE3C GNAS PRCP DSG2 ATP6V0B G3BP1 NUP93 PSMB8 HIF1A ETFB ACAA1 PECR
FOS TM9SF2 YTHDF1 RRP12 HSPA1A HEATR1 RECQL4 PKIG HACD3 NECTIN3 RGS2 GPR137B SQOR PAM16 IFRD2 CEBPD PPP2R3C AZGP1 AURKA SNX11 ORC6 BORCS8 HAT1 STAT1 LRRC41
ZDHHC18 ALOX15B S100A6 VPS28 KIF14 PLA1A KYAT3 IGFBP7 XPNPEP1 CPE RBM12B GID4 RAD54L JPT2 HIRIP3 VSIG2 ICAM2 EDIL3 FGD2 TWNK MAPK13 ZZZ3 ATOX1 RAB21 ITIH5
DNMT3A DEFA4 STAMBP TROAP UBE2C AUP1 RAB11FIP5 SARAF SLC17A5 DNAJC15 RAP1GAP2 MID1IP1 VPS51 SCAMP2 PHC2 SHMT1 MRPL11 RXYLT1 RPL36 DYNLT3 IGF2BP2 TMEM184C SH3GL1 EXD3 CCNH
ADIRF RWDD1 NDE1

Set: CRCGN011_HEPG2_24H:P05
dehydroepiandrosterone 2.5 um perturbation at 24 h in HEPG2 (Carcinogenome)
